# LIVF001-025

Organism: Homo sapiens
Source: Harmonizome dataset LINCS L1000 CMAP Chemical Perturbation Consensus Signatures
Set type: small molecule perturbation
Association: gene-small molecule associations by differential expression of gene following small molecule perturbation
Measurement: gene expression by L1000 assay

Increased expression (292):
NUCB2, LRPAP1, UBE2L6, TCEA2, DHX16, NME7, CELF3, FANCE, ME3, PRSS23, CRHR1, HPSE, IPO13, SPATA7, HS2ST1, ADA, CDK5RAP3, PRCP, ZDHHC8BP, SPTBN4, ANO10, PDE6D, EIF2B3, FHOD3, ZDHHC13,
DSE, MAGEH1, DCTN3, PCDHA9, ADAM9, SDK2, RPS5, PCMT1, SYCP1, PLCH2, RAB28, CCND3, ABCB9, CASP2, TMEM45A, CREG1, CDKN1A, IFNAR1, ADAP2, CASP10, PPFIA3, GM2A, TIGAR, SLC27A6, MPZL1,
PTGDR2, TPMT, CHRNA9, ATP6V1E1, HLA-F, KCNJ5, DRD2, ZNF205, PPFIBP1, MBOAT2, CEP290, ARMCX4, CADPS, DFFA, MNAT1, ACTL8, KCTD14, MAPKBP1, AMPD2, TFDP2, PAPSS1, IFI6, RFK, MAP2, CDHR1,
GDAP2, GAS6, ADAMTS12, PDE1B, ACYP1, ZC2HC1A, TRIM62, SHB, CD9, PFKM, TNFRSF13B, PLEKHS1, PARD6B, TPD52, NXPH4, CMTR1, RAB11FIP1, MAN2B1, BBS9, ROM1, HLA-C, MYT1, ALDOC, RING1, PPT1,
ATP10D, IFT27, UCN, PLA2G7, CCKAR, GALNT8, BACE2, PEX3, OSTM1, GPATCH2L, ZFC3H1, TNFRSF11A, CRLF3, STK38, LINC02249, ADCYAP1, SRCAP, NRXN1, ATP6V0E1, AIPL1, ADRA2B, TTC9, ZBTB22, PTPRN2, CNNM4,
DIPK1A, MEF2D, ASCL3, FGD6, NSF, RUSC2, EPHB6, WDR47, HTRA1, SLC9A5, EZR, RBBP5, PHF1, LGALS9, DPEP1, DNAJC24, SYP, KLHDC8A, VGF, CYP11B2, CALU, VPS13A, TMEM35A, TDRKH, EMC2,
PKP2, GDAP1, CCNH, TIMP1, PURG, FBXO11, RADX, CADM3, CXXC4, MEAK7, PLS1, MAPK9, CALCOCO2, GALNT6, RGS13, BBX, STK3, RPL8, TIMM50, PRKCI, PELO, TNFRSF21, CNPY4, CTNND1, GAL3ST4,
SDHAP1, HLA-B, RIGI, DMXL2, GRN, TMSB10, MICA, HUNK, SERGEF, ATG4A, HLA-G, TAF13, RAB6B, DNAI1, SLC25A4, MC1R, TCF21, PDP1, MAPK8IP2, KLK1, CHST5, ADGRL1, OSBPL3, TRAPPC14, IL11RA,
CBR1, IGFBP3, MEIS2, IDH3A, PCBP3, SMPD3, KCTD17, POLR3G, BLVRA, ATOSB, C10orf88, SNAPC3, PTN, FYN, ACO2, SPATS2, CLSTN3, PCSK5, GPR162, SMIM8, RPRM, NPTN, ZNF576, ATP1B1, VAMP2,
ADGRG1, PREPL, ST8SIA4, PCDHGB5, PICK1, CHMP5, TNFSF9, PGK1, NECAP1, SIX5, IQSEC2, IL10RB, MARCHF6, BZW2, RALYL, CSNK1G1, SRPK1, SEPTIN10, HIBCH, HERC3, CD22, ZSCAN9, FKBP15, HSPA4L, SCAMP5,
CACNA2D2, FOXO4, ALDH7A1, IFT74, ACOT11, TXNRD1, IKBKE, RGS2, OTUB2, GSTM4, PTPRO, CPA4, SCN2B, LRP12, PIBF1, CHST1, PPM1E, CRELD1, SSTR3, FER, YWHAZ, TRPC1, MOSPD1, NDRG3, MPPED1,
TERF1, STX2, ATP1A3, BTG2, CA8, PIK3R3, KLK8, KCTD12, PGAP1, SSR3, PROCR, ADIPOR1, GIPC1, RIC8B, RGP1, NCOA3, SCPEP1

Decreased expression (320):
SERPINF2, C5, ERBB3, TMEM97, ENOSF1, GLUD1, CEBPA, FGG, DUSP3, ARSL, CPN1, AKR1D1, FGA, ST7, TYMS, NFKBIA, UBE2C, F2, A1CF, ADI1, SLC2A2, PGCKA1, SERPINA4, PBLD, SERPIND1,
SLC30A10, APOH, HMGCS2, F7, PATZ1, SERPINA10, HGD, SEMA4G, SLC34A1, PMF1, APOA2, APOC3, GLB1, NNT, FBXW4, ERBB2, SLC25A15, SULT2A1, PPIF, VTN, FGB, AMBP, NFKB1, ABCC6, PDGFA,
DECR2, COL18A1, CHAD, BRD3, TM4SF4, SLC6A1, PDZK1, ELOVL2, EGFR, FGFR4, ITIH2, MTTP, ITIH3, MTHFD2, MTHFD1, DNAJC22, POLA2, FOXM1, FOXRED2, PAH, SERPINC1, APOM, AHSG, ETNPPL, DHTKD1,
CPB2, FADS1, SNX5, PCBP2, TFR2, GNAS, SOAT2, SUV39H1, HPD, KLKB1, CSN3, F5, HPGD, PROZ, FGFR3, CYP2C9, POLE, RAPSN, CYP3A43, C2orf72, GDF5, PPP3CC, TACC3, LIPC, MCM5,
MLH1, ABCG5, F11, CCR7, MTARC1, RABL6, ZWINT, DNAJC9, C8A, C1RL, GLUD2, NIPSNAP1, IGHMBP2, ALDH8A1, CEBPG, C11orf24, ALDH6A1, ZFHX3, FTCD, LRP5, ASGR1, CX3CL1, SHLD2, UPB1, ZBTB16,
PROC, SGCA, AUTS2, NSD2, ASGR2, EIF4ENIF1, NME4, PYGL, GCGR, HPN, ZBED1, LIG1, SLC2A4RG, PROS1, GFOD3P, HMGN2, TTR, PEBP1, TAT, BRPF1, ADGRA3, GCHFR, BRD1, POLR3D, CMPK1,
APOA1, DHCR24, TBC1D5, CPN2, SLC37A4, SLC9A8, WSB2, MTARC2, F9, KIF20A, CHFR, APOB, UGT2B15, UTP20, DYNLL1, UGT2B28, LPAR3, ANP32B, DENND5A, CEBPD, AFM, RYR1, MTHFR, AGXT, PCYT2,
HMGA2, JADE1, PGAM1, ASPM, MAPK6, TGFBR3, SYCP2, IKBKG, ZNF512B, GTSE1, MEPCE, TTC31, KCTD15, SIAH2, JPT2, UBA2, SUMO3, SRSF7, HMGB1, ONECUT2, NUP210, MRPS16, CFLAR, SGF29, ZNF282,
HPX, CA5A, TIMELESS, CHPT1, BRCA1, THOC5, SMG5, LSS, CCNT2, ZNF134, EP400, SORBS3, SERPINA7, GAMT, STOM, KCNMA1, ACTMAP, AKAP7, TOE1, MASP2, DTX4, EHHADH, PRC1, STAG1, CSN1S1,
CC2D2B, FA2H, LPA, APOC2, HTT, HMMR, GYS2, HDAC6, PFN1, TP53, ATP5MC2, ACAT2, RNF10, CYP2C19, SLC27A2, ZC3H13, FOXA2, CYP7A1, FMO5, TMPRSS6, EXOSC8, BAAT, HHEX, SPP2, BLTP3B,
CDK3, PSMB4, GON4L, NUDT13, AIMP2, TATDN2, SLC2A8, DERA, LRIG1, TBL1X, FXYD1, PLG, UBP1, WTAP, ELF1, NETO2, SLC44A1, TARBP2, NID1, PPP1R8, MECP2, GAL3ST1, ICAM3, CDT1, QPRT,
COBLL1, DEDD, BMPR1A, SPHK2, SLC43A1, RBMX, CYP4A11, NACC2, FANCC, MCCC2, CBS, HARS2, CBX5, ECH1, IL12RB2, FANCI, ITIH1, MAT1A, H2AX, IBTK, MST1, TNF, FBXO7, GYG2, XRCC3,
SET, MPST, NBN, HGFAC, POLR2D, NF2, CTPS1, ARPP19, SETD5, GNMT, PPM1H, MLXIPL, ESPL1, FGL1, DDX54, NUCKS1, KNG1, ZFP36L1, RRAS2, SLCO4C1
